Organism: Homo sapiens
Source: Enrichr library RummaGEO DrugPerturbations 2025
Set type: genes differentially expressed after treatment with a drug or compound
Resource: https://rummageo.com/

Up-regulated or higher (686):
ZNF343 LRCH1 ZNF606 SLC35C1 CAMSAP2 ZNF337 CD72 ZNF619 DYRK2 ZFP36L2 SKAP2 H1-0 CASP8AP2 IPCEF1 TMEM198 YARS1 FXR2 TOB2 GTF2H2 BBS12 NPHP4 TP73 OR9G9 TLX3 GADD45A
ETS2 MTUS2 ATF5 H2AC4 UPF1 CD79A GINS3 RAD52 SLC43A1 TSPAN17 PI4K2A MDFIC KCTD9 PLXND1 DTNBP1 PDGFRB PCSK5 FOXO3B ZBTB40 EEA1 CCDC138 SLC35F3 RAPGEF5 TPMT PPP1R18
SVIL PNKD ZNF493 ZNF622 ATP11A MED13 ZNF354B BLVRB TBL1X SEPSECS ITGA2 DUS3L B4GALT7 ASAP2 ZNF37A ICMT LETM2 UBE2D2 MAPK8 GPD1L GLYR1 MAST4 ZSCAN12 GDAP1 BEGAIN
ZFHX3 NOP16 CBX4 NOTCH1 FBXO44 VSIG2 AGAP1 H2BC13 DGCR8 CHST1 GBP4 TTLL4 GLIPR1 EPB41L5 SFMBT1 SSTR4 DDX27 TRANK1 SLC9A9 OGDH ZNF585B GATC STRN3 H2BC18 HDAC4
HEMK1 TUBE1 MBD4 VRK2 UTY HIPK1 PTGER4 SNX16 AFG1L ZNF613 TRIM41 ELF4 TMSB4Y RRP12 RGPD3 GTPBP4 H2AC7 CLEC4A GARS1 FNBP1L MBNL2 FMNL3 ETF1 SLC6A9 IGLL5
SLC35B3 CEP112 MAP3K14 ALKBH1 TAF1A RNF111 PISD SLC7A6OS CYB5A EARS2 KIF21B RDH10 BMPR2 USH1C RBPJL RFFL ADRM1 DENND2D DTX2 SHC3 ATP10D NLRP1 TGIF1 RGS1 GPR161
ZNF57 FCRL4 CD7 MAD1L1 DHX38 TASP1 ALKBH8 NELFA ZFAND2A DENND5A CAAP1 CDC7 B3GLCT CCDC174 KIF24 BCL9L POMZP3 GPATCH4 H2BC15 THAP5 DDX56 SLFN12L CPNE5 CCDC87 KANSL3
AGAP4 CISH SNCA STK17A ZFP1 KLF6 CPLANE1 SLC7A1 HES5 NPAS2 DDX3Y NEIL2 PRDM11 TP53TG3F ARCN1 ZMYM4 VEGFC PDE9A ZNF624 TESC GPR158 CRCP PTGER2 ZNF480 CHD8
TRNT1 DYNC2H1 ZKSCAN3 UST UIMC1 TMEM273 HS3ST3B1 ENPEP RAB3GAP1 ITPKC DDIT3 NHLRC2 ZNF19 KLHL2 DCP1A IKBKG FGR TNFSF10 KDM1B MTHFD1L ZNF155 GBP5 WDR86 TP53BP2 S100A11
CISD3 RGPD6 RGS18 XBP1 POLR3D ZNRF3 LY86 SMURF2 LITAF MMRN1 TAB2 MGST2 UEVLD PES1 CYSLTR2 C22orf31 DBT POC5 GYPE DOCK9 RRP7A PLA2G2C TREML4 PROS1 CARD9
RANBP2 REXO1 ZFYVE9 NOL9 RNF130 ZNF48 H2AC11 HNRNPAB METAP1D CD48 ADGRL1 IFRD1 CYB5D2 MAK16 ZNF226 ATF7IP2 PABPC4L TRIB3 BLK GON4L RRAS2 PHF13 NSRP1 BRME1 CLEC2D
ZNF449 ADGRG5 ESS2 TRIM35 XPA FGD2 DOCK5 DRC10 OSCP1 MIIP JMJD8 IRS1 REV3L NBPF8 PROC TPCN1 HEATR6 MTRR HIVEP3 FRYL VIPR2 SLC36A1 CASP4 TOP3A CSNK1D
HELB ZNF215 DNAJC12 CTBP2 WIPI1 CBLL1 CASC3 HOXD13 EHD4 PRDM4 ADGRE2 SFXN5 TSC22D1 LIN37 TBC1D16 CCDC9 SYNE2 MYBL2 GNL3L PPFIA3 HEMK2 PRKCA ZNF649 ZFY TRIO
CLTB KREMEN1 SOCS2 FBXL7 CHN1 TSHZ3 GTF2H1 EBF1 RMND5B CLK4 DDHD1 GCC2 PTCD2 METTL6 AHI1 REPS1 ISM1 H2BC4 PGPEP1L MCPH1 ACSL5 AGFG2 RBM41 SIN3B SYNJ1
EBAG9 THAP6 ALKBH2 DDR1 CNDP2 TAGAP WNK2 DDX19A CEP95 TMEM217 PPIL4 NEURL4 ANKRD33B NPL DUSP12 C11orf24 CTSB BRPF3 ARRDC4 ZFAND3 NOP14 CD1B CLVS2 ZNF790 IGF1R
C6orf89 ATG101 SUPT6H AHCTF1 ZNF429 NDFIP2 MYO7B TFAP2E ZNF708 TREML2 ZNF391 PCGF5 ATL1 BOD1 BACE2 ZNF319 ZBTB48 OR6A2 ZCCHC8 THSD1 FAF2 PLEKHA1 C4orf33 CARD16 NDUFAF5
PURA RGPD2 PLEKHH3 MAPKAPK3 HSF2BP ZNF528 DNAJC11 TUT1 IFI44L MTAP TEX19 DPP4 WARS1 CNTRL ASCC2 ICOS WDR25 CLASRP ZNF234 HOXA3 PITX1 CFH TMEM217B MTERF3 GEN1
MGST3 ARHGAP18 ZNF555 ZNF221 GAB3 AMOTL2 PTPRU FHIT ZSCAN22 YJU2B MYL5 MYO1B PDGFA STAT4 EIF2AK3 CCDC181 SARS1 KPNB1 CDKN2A BMP10 ARSG FBXO32 ATP6V0E2 MLXIPL AMMECR1L
RAD51D RALB ZNF236 HOXD12 ARRB1 TAF3 MARS1 RP9 PXK ALMS1 FRMD4B WDR55 ZNF677 ZFP62 SERPINH1 RUNX2 GUCY1A1 ZNF610 ZNF197 PHF21B APOL4 PHTF1 CLSTN1 MCU ZNF93
SFMBT2 HS1BP3 SFXN4 EPHX4 FRMD4A GIMAP5 SKA1 DEDD GAB2 USP40 KCTD21 TMEM154 HCFC2 PCK2 ZNF485 TRIM71 SMG9 ANOS1 SLC35G2 ANTXR1 FSTL4 ITGA1 LZTS1 TANGO2 ANKRD54
HECTD2 DNAJC6 KIAA0753 AUTS2 GIN1 PRG2 NPEPL1 RIMBP2 C5orf34 PARP14 CFAP73 KDM5D EWSR1 ZNF593 ADAMTS17 NSD1 HOMER3 FAM161B CREBZF DDI2 CEP295 C1orf74 LRRC66 H2BC9 MTERF2
SIPA1L2 RITA1 HS3ST3A1 DSCAM DEFA6 SLC8A1 GIMAP8 MAML2 SETDB1 SOCS1 EIF4EBP1 FCAMR PCBP1 ZC3H12B COLEC11 FXYD2 SCAF8 STIL TNFRSF10A PITPNA TNRC6C RAP2A EZH2 USP48 RAB30
TMEM62 EVA1A NFATC2IP PRR5 NOP2 PREX1 TFEC LOC102724971 TBX21 CD96 HDDC2 CACUL1 FXYD6-FXYD2 WARS2 AARS1 PYM1 GNAO1 FCGRT AIRIM ELFN1 H4C15 AHDC1 KHDC4 INPP4B PRKAR1B
FYN HYDIN OXNAD1 ABI3 RPS4Y1 POLR3C KICS2 ACAD11 DGKA H2AC6 C3orf18 GUCY1B1 KAZN ARHGAP42 NOTCH3 SLC41A2 RNF144A BBOF1 GPR155 ZNF235 NUP153 CCDC146 IQCE ZNF219 ZNF442
NLRP14 LONP1 SNX15 TYW1B TNFSF8 USP9Y FOXP1 TBC1D32 IL6ST HOXA7 CNIH3 MXD1 FOXN2 BCL2 ESF1 ZSCAN20 LRP6 TRPS1 ZNF280C CCNT2 RGS3 TRIP6 MYC GORAB PUM3
DEFA4 AKIP1 CAPSL MBOAT2 LRRC1 OBSL1 BTN2A1 LZTFL1 THAP3 EIF1AY CECR2 MGAT4B E2F3 ZNF217 ZNF157 STK32B ZSCAN23 PHC3 DUSP6 NCR2 TTC23 ZNF572 RAB11FIP1 ARL16 SPEF2
SIRPG GBP1 TBK1 ZNF141 ZNF571 DUSP22 SBF2 TNFAIP8L2-SCNM1 CASP1 SH3BP5 ZNF727 TOGARAM1 HSPA9 SMPD3 ZNF431 KCNJ11 PTEN DTX1 LRIG2 ZNF616 CD180 MTRF1L ZNF346 SEMA7A SESN2
F8A1 BCL2L1 ETV4 LIN28B MATK ABCC8 VEGFA NFKBIB CHD9 IL7R BDP1

Down-regulated or lower (1138):
AADAT, AASS, ABCB1, ABCC4, ABCC5, ABCG2, ABHD8, ABLIM1, ABR, ABTB3, ACAA2, ACAD8, ACAP1, ACO1, ACSF3, ACSS2, ADAM15, ADAM33, ADAMTS1, ADAMTS15, ADAMTS19, ADAMTSL2, ADGRA3, ADGRE5, ADGRG1,
ADGRG3, ADM2, ADPRH, ADPRHL1, AFAP1L2, AFDN, AGMAT, AGPAT2, AGTRAP, AHCYL2, AHNAK, AKR1C1, AKR1C3, AKR1E2, ALDH1A2, ALDH2, ALDH7A1, ANGPT1, ANGPTL2, ANK2, ANKEF1, ANKRD22, ANKRD37, ANKRD63, ANKRD9,
ANKS6, ANO8, ANO9, ANTKMT, ANXA2, ANXA5, APLNR, APOBEC3B, AQP3, ARFGAP1, ARHGAP10, ARHGAP29, ARHGAP31, ARHGAP32, ARHGEF11, ARHGEF12, ARHGEF16, ARHGEF18, ARHGEF2, ARHGEF25, ARHGEF26, ARID5B, ARL11, ARL4A, ARMC12,
ARMCX1, ARMH1, AS3MT, ASAH2, ASAH2B, ASB13, ASB9, ASF1A, ASIC1, ASPH, ASRGL1, ASS1, ATCAY, ATP10A, ATP13A4, ATP5F1A, ATP6V0A1, ATP8A2, ATP9A, ATRN, B3GNT5, B4GALNT1, B4GALNT4, B4GALT6, BCL2A1,
BCR, BEND4, BEND6, BEX2, BEX5, BFSP1, BICDL1, BIK, BIN1, BIRC3, BMAL2, BMX, C11orf21, C13orf46, C14orf39, C17orf113, C1orf21, C1QL3, C22orf15, C2CD4C, C5orf63, CABCOCO1, CABLES1, CACFD1, CACNA2D4,
CADPS2, CALML4, CAMK1D, CAMKV, CAMSAP1, CAPN11, CARD11, CARMIL2, CAV1, CAVIN1, CBX6, CCDC112, CCDC141, CCDC85C, CCDC88B, CCL28, CCR7, CCR8, CCRL2, CD1C, CD2, CD200, CD200R1, CD27, CD28,
CD302, CD34, CD37, CD4, CD47, CD5, CD52, CD59, CD6, CD83, CD84, CD8A, CD93, CDC42BPA, CDC42EP3, CDCA7L, CDH23, CDH4, CDHR1, CDK20, CDK5, CDO1, CEBPA, CELSR3, CERKL,
CERS4, CFH, CFHR3, CFP, CGAS, CHORDC1, CHPT1, CHRM3, CHRNA3, CHRNA5, CHST12, CHURC1-FNTB, CIB2, CIBAR1, CLCN5, CLEC11A, CLEC4D, CLIP4, CLMN, CNN2, CNN3, CNNM2, CNOT6, CNRIP1, COBL,
COBLL1, COCH, CORIN, COTL1, CPA4, CPA5, CPEB1, CPLX1, CPNE2, CPT1A, CPXM1, CRAT, CREB3L3, CRISPLD1, CRPPA, CRYBG1, CSK, CSNK1G3, CTHRC1, CTNNA1, CTNNAL1, CTSG, CTSH, CTSS, CTSW,
CXADR, CXCR4, CXorf49B, CYBRD1, CYFIP1, CYP19A1, CYP2S1, CYP4F2, CYTH1, CYTH4, D2HGDH, DAAM2, DAB2IP, DACH1, DAPK1, DAPP1, DCBLD1, DDIAS, DDIT4L, DDX19B, DDX43, DEMA1, DENND1A, DENND3, DENND5B,
DENND6B, DGKE, DGKG, DHX58, DIPK1B, DIXDC1, DLGAP2, DMTN, DNAAF3, DNAAF9, DNTT, DOK7, DOP1B, DPF1, DPY19L1, DQX1, DSG2, DSTN, DTD1, DUSP19, DYNC2I2, DYRK3, ECI1, ECPAS, ECRG4,
EEF2K, EEF2KMT, EEIG1, EEPD1, EFNB2, EGFL7, EHBP1L1, EIF5A2, EIPR1, ELAPOR2, ELL2, ENC1, ENDOD1, ENDOG, ENOSF1, ENTPD7, EPB41L4B, EPHB6, EPHX2, ERAP2, ERC2, ERG, ERVH48-1, ESYT1, ETS1,
ETV6, EVI2B, EVPL, EXPH5, F12, F8A2, F8A3, FA2H, FABP6, FADS2, FAH, FAM107B, FAM117A, FAM117B, FAM149A, FAM184A, FAM234B, FAM241B, FAM78B, FAM8A1, FANCC, FAR1, FASN, FAT1, FBLN2,
FBLN5, FBLN7, FBN1, FBXL15, FBXO25, FDPS, FES, FGF9, FGFR1, FGFRL1, FJX1, FKBP1A, FKBP5, FLNC, FLOT2, FLRT3, FMC1-LUC7L2, FMN1, FMNL2, FNDC10, FNIP2, FOLR2, FOXD1, FSCN1, FSTL1,
FUCA2, FUT5, FYB1, FZD2, GAL3ST3, GALC, GALM, GAS2L1, GAS7, GATA2, GCDH, GCHFR, GCNT1, GCSAM, GDF10, GFRA4, GGA2, GGH, GLG1, GNAQ, GNB5, GOLGA8A, GOLGA8B, GOLGA8O, GOLIM4,
GPA33, GPC1, GPC2, GPR150, GPR162, GPR174, GPR176, GPR18, GPRASP1, GRB10, GRIK5, GRK3, GSE1, GSTM4, GTF3C5, GTSF1, GUCY2D, GYG1, GYG2, GYPC, GZMM, H2AC20, H2AC21, H2AJ, H2BC21,
H2BC4, H4C15, HACD1, HACD4, HAGHL, HCST, HDAC7, HDHD5, HEBP1, HEMGN, HERC5, HHEX, HHIP, HIC1, HID1, HLA-DMB, HMGN5, HOXB3, HOXB4, HOXB7, HPGD, HS3ST4, HS6ST1, HSD17B4, HSD17B8,
HSFX3, HSH2D, HTATIP2, HYLS1, ICA1, ICAM4, ICAM5, ID1, IDH1, IFFO2, IFIT1, IFT172, IGF2BP2, IGF2BP3, IGFBP6, IL17RA, IL17RE, IL7, IL9R, IMPA2, INA, INPP1, IQGAP2, IRAG1, IRF8,
IRGM, ISL2, ISYNA1, ITGA3, ITGA4, ITGA6, ITGAL, ITGB7, ITM2A, ITPKB, ITPR1, JAKMIP2, JARID2, JCAD, JPT1, JUP, KCNA3, KCNAB2, KCNH2, KCNH8, KCNK1, KCNK5, KCNK6, KCNMB3, KCNMB4,
KCNN4, KCTD15, KCTD3, KDM1A, KHDRBS3, KIAA0408, KIAA0930, KIAA1958, KIF20B, KIF21A, KIR3DL2, KLHDC7B, KLHL13, KRABD3, KRT72, KRT73, KRT79, KYAT1, L1CAM, L3MBTL3, LACTB, LAG3, LAMP3, LAMP5, LCN10,
LDLR, LGALS1, LGALS12, LGALS9, LIME1, LIMS1, LIPN, LLGL1, LLGL2, LMO2, LNP1, LOC102724560, LOXL1, LPAR5, LPGAT1, LRBA, LRP10, LRP11, LRP12, LRRC10B, LRRC28, LRRC3, LRRC8A, LRRIQ1, LRRN1,
LRRTM1, LTBP1, LXN, LY6E, LY6H, LY75-CD302, LYL1, LYPD3, MAB21L1, MACROH2A2, MAGED4, MAP3K21, MAP3K6, MAP9, MAPK11, MAPK12, MAPK13, MAPKAPK2, MAPRE2, MARCKS, MBOAT7, MCAM, MCHR1, MED12L, MEF2C,
MEGF6, MEI1, MEIS2, MFAP3L, MFSD6, MGLL, MICOS10-NBL1, MICU3, MLC1, MLXIP, MMP24OS, MNX1, MPP3, MPP7, MPST, MRGPRD, MSANTD3, MSANTD3-TMEFF1, MSL3B, MST1R, MSX1, MT1E, MT1F, MT1G, MTCL3,
MTERF1, MTMR4, MTSS2, MTX3, MUC12, MUL1, MUSK, MVB12B, MYADM, MYCL, MYCN, MYLIP, MYO18B, MYO1F, MYO1G, MYO9A, MYORG, MYT1L, NAIP, NALF2, NAP1L3, NAP1L5, NBEA, NBPF10, NBPF3,
NCAPD2, NCKAP1, NCOR2, NDN, NECAB1, NECTIN1, NEDD4L, NEIL1, NEO1, NETO1, NEXMIF, NFATC1, NFATC2, NFE2, NIBAN1, NIBAN2, NINJ2, NKD2, NKX2-5, NKX3-1, NME3, NMNAT3, NMT2, NOG, NOP53,
NOP9, NPDC1, NPNT, NPTX2, NQO2, NR1I2, NR4A1, NRARP, NRCAM, NRN1, NRSN2, NRTN, NRXN2, NT5DC1, NT5DC2, NT5M, NTNG2, NUDT14, NUP62CL, NXF3, OAZ2, OCLN, ODAD2, OFD1, OGDHL,
OGN, ONECUT2, OPTN, OR10AD1, OR2L3, ORAI2, ORAI3, OSBPL1A, OTOF, OTUD7B, OTULINL, OXA1L, P2RX1, P2RY1, P2RY10, P2RY14, PAGE5, PALLD, PARD6A, PARP8, PAWR, PAX6, PAX9, PBXIP1, PCCA,
PCDH10, PCDH9, PCDHA6, PCDHGA11, PCDHGA2, PCDHGA5, PCDHGB1, PCDHGB2, PCED1A, PCNX4, PCYOX1, PDE3B, PDE4D, PDK3, PDLIM1, PDXK, PEAK1, PECR, PER3, PGBD5, PGM2L1, PGPEP1, PHACTR2, PHKA1, PHKA2,
PI16, PIEZO1, PIGM, PINLYP, PIR, PITPNM2, PITX2, PKMYT1, PLCG2, PLCL1, PLCXD1, PLD6, PLEKHA7, PLEKHG1, PLEKHG4, PLIN3, PLPP1, PLTP, PLXNB2, PM20D1, PML, PNPLA6, PODN, POF1B, PON1,
POU3F2, POU4F1, PPFIA4, PPM1E, PPM1H, PPP1R13B, PPP1R1C, PPP1R3B, PPP1R9B, PRCP, PRDM8, PRDX2, PRICKLE1, PRKCB, PRKCE, PRKG2, PRNP, PRORP, PRR11, PRR33, PRRT4, PRSS57, PRUNE2, PSAT1, PSMA8,
PSTPIP1, PSTPIP2, PTCH1, PTCRA, PTGDR, PTGES3L, PTK2B, PTK7, PTPMT1, PTPN13, PTPN3, PTPN6, PTPRC, PTPRD, PTPRF, PTPRK, PTPRM, PVR, PVRIG, PXDN, PYCR1, PYGL, PYHIN1, PYROXD2, QPCT,
QPCTL, QSOX2, RAB11FIP4, RAB13, RAB19, RAB27A, RAB27B, RAB32, RAB34, RAB37, RAB44, RADX, RAP1GAP, RAP1GAP2, RAPGEF3, RASA3, RASA4, RASA4B, RASL10B, RASSF4, RASSF8, RAVER2, RBM15B, RCAN3, RDH13,
RDX, REC8, REG4, RELL1, RETREG1, RGCC, RGMB, RGPD8, RGS12, RHEX, RHOB, RHOF, RHOU, RHPN1, RIMS2, RIMS3, RIN3, RIPK3, RNF150, ROBO3, ROPN1B, RPL39L, RPL4, RPS6KL1, RTF1,
RTKN2, RTL8A, RTL8C, RTN4R, S100A6, S1PR1, S1PR3, SACK1G, SACK1H, SAMD11, SAMD13, SARDH, SATB1, SBK1, SCARF1, SCD, SCML2, SCN3A, SCN7A, SCN9A, SCRN1, SDR42E1, SEC14L2, SELENOK, SEMA3F,
SEMA3G, SEMA4A, SERHL2, SERINC5, SERPINB1, SERPINF1, SERTAD2, SEZ6L2, SFI1, SFXN3, SGMS1, SH2D1A, SH2D3A, SH2D3C, SH3GL3, SH3GLB2, SH3TC1, SHANK1, SHANK3, SHISA3, SHTN1, SIDT1, SIGLEC10, SIGLEC12, SIPA1,
SIX6, SKAP1, SLA2, SLAMF6, SLC12A7, SLC14A1, SLC15A3, SLC16A10, SLC16A9, SLC17A9, SLC18A2, SLC18B1, SLC1A7, SLC22A31, SLC25A29, SLC25A4, SLC25A42, SLC26A6, SLC27A2, SLC29A4, SLC2A13, SLC2A6, SLC32A1, SLC35E2B, SLC35F2,
SLC35G1, SLC37A4, SLC38A1, SLC39A4, SLC40A1, SLC44A1, SLC48A1, SLC7A3, SLC9A7, SLCO4C1, SLFN5, SLIT3, SMAD1, SMAD5, SMARCA1, SMIM10L2B, SMIM14, SMIM24, SMIM33, SNPH, SNTA1, SNTB2, SNX14, SNX24, SNX25,
SOAT2, SOCS6, SOSTDC1, SP140, SPA17, SPAG4, SPATA13, SPINK2, SPINT1, SPINT2, SPMAP2, SPMIP2, SPOCD1, SPOCK2, SPON2, SPOPL, SPRED1, SPRY1, SPRY4, SPTA1, SPTBN1, SPTBN2, SQOR, SREBF1, SRGN,
ST18, ST3GAL1, ST3GAL5, ST6GAL1, ST6GALNAC3, ST6GALNAC4, ST8SIA6, STAC, STAM, STAT3, STAT5A, STAT5B, STEAP1B, STIM1, STKLD1, STON2, STRBP, STX1A, STXBP1, STXBP2, STXBP5L, STYK1, SULT1A1, SURF4, SUSD3,
SV2A, SV2B, SWAP70, SYNE3, SYT1, SYT12, SYT7, SYTL1, TACR1, TAL1, TAMALIN, TANC1, TBC1D4, TBXAS1, TCEA2, TCEA3, TCF7, TCFL5, TCIRG1, TDRD9, TEC, TENM1, TENT5A, TERT, TES,
TET2, TFDP2, TFPI, THEMIS2, THSD7A, THSD7B, TIMP2, TIPE1, TJP2, TLCD4, TLE1, TLE4, TLR9, TLX2, TMCO4, TMEM106B, TMEM150B, TMEM150C, TMEM164, TMEM184A, TMEM192, TMEM204, TMEM216, TMEM254, TMEM271,
TMEM74, TMEM97, TMIGD2, TMSB15B, TMTC2, TMX4, TNFAIP2, TNFAIP3, TNFRSF21, TNFSF14, TNIK, TNK2, TNNI3, TNNT1, TNS4, TP53I11, TPBG, TPO, TRAF5, TRAM2, TRERF1, TRIM25, TRIM36, TRIM47, TRIM59,
TRIQK, TRPC1, TRPV6, TSKS, TSLP, TSPAN13, TSPAN15, TSPAN2, TSPAN33, TSPAN5, TSPAN7, TSTD1, TTC38, TTK, TUBAL3, TUBB3, TUBB6, TUSC3, TWSG1, TYW2, UAP1L1, UBA7, UBASH3A, UBE2E2, UBE2J1,
UGT3A2, UNC119, UNC13D, UNC93B1, UPK3BL1, USP20, USP27X, USP46, UVRAG, VANGL1, VASH2, VAT1, VAV1, VAV2, VCAN, VCL, VIM, VPREB1, VPS13C, VPS16, VWCE, VWDE, WDFY2, WDFY3, WDR17,
WFS1, WNT1, XCL1, XPNPEP1, XYLT1, YBX3, YPEL1, ZBED4, ZBTB47, ZBTB7B, ZC2HC1A, ZCCHC24, ZDBF2, ZFP3, ZFPM2, ZFYVE21, ZG16B, ZNF154, ZNF239, ZNF354C, ZNF385C, ZNF423, ZNF443, ZNF462, ZNF518B,
ZNF521, ZNF544, ZNF595, ZNF618, ZNF626, ZNF652, ZNF697, ZNF792, ZNF80, ZNF827, ZNF831, ZNF90, ZSCAN9

Set: GSE174498,GSE174500 3 V 1 ASPARAGINASE HUMAN
Study: GSE174498, GSE174500
